# A-Vietnam-1203_CIP048_RG3-2004(H5N1)mutPB1-F2del_24Hour_None_GSE43203

Organism: Homo sapiens
Source: Harmonizome dataset GEO Signatures of Differentially Expressed Genes for Viral Infections
Set type: virus perturbation
Association: gene-virus associations by differential expression of gene following viral infection
Measurement: gene expression by microarray

Increased expression (300):
CCL20, KRT31, ARF1, SERTAD4BP, HBEGF, SGK1, FSAF1, ERGIC1, SETD5, ZDHHC7, HCLS1, PPP1R16B, YBX1, METAP2, CIDECP1, PPP2R5C, PRPH, MT1B, CLP1, BCOR, FERMT3, KRT34, TAC3, CPT1C, KMT5A,
CXCL3, IFIT2, GLRX3, OASL, THAP2, IGF2, CD274, HOXA7, FGF7, IKZF5, CHMP3, RGS16, OSM, IL21R, PPM1D, CCL26, MT1X, APH1A, COL11A2, FGF2, CKS1B, SCML1, C6orf52, KLRC3, CIMAP3,
RSAD2, ARL3, NDFIP2, PF4, PPBP, TNF, NPPB, TRIR, LOC100287869, MTDH, AGBL5, PLGLB1, PPP1R3F, IDNK, UBE2Q1, CWC25, MRPL11, LARP4, HIGD1A, RGMB, SAMTOR, PYGM, PUS3, PTP4A1, UBE2V1,
YWHAE, SRM, HSPA6, KRT37, MTA1, IDS, CTRL, UBE2QL1, MYCNOS, ITGB1BP1, KLRC2, CRTAM, AFMID, NME5, CDH23, HEXIM1, GBP4, MT1E, ARHGAP30, SAG, TATDN1, PMF1, DGCR6, DDR2, FAP,
IL17F, CFAP144P1, SLC16A9, SSR1, MX1, CTXN1, CITED2, C1orf162, HP, COPZ2, DNAJC4, RRAD, SLC31A1, SENP6, POM121L4P, LRRC38, CDC42EP3, KIF5A, ADCY10, ZNF654, TEAD1, MEX3B, MCFD2, CFAP68, MYO1G,
BTBD18, SLC17A8, IL18R1, CBFB, TAF10, STPG4, FGF18, ERVW-1, CC2D2B, TAF3, GALNT13, FNIP1, MAFB, DBR1, HDAC9, SKA2, ARPP19, FAM81A, RC3H2, USPL1, IL24, LOC338620, UQCR10, MYOZ3, CYP2W1,
ZBP1, LOC100506473, BMI1, C5orf46, MSX1, GNG10, IQCN, ACTA1, MGST2, RYBP, CDK16, PPP1CA, CLEC3A, CXCL10, LILRA1, SLC30A7, ADGRB1, NBPF3, TNRC18, CENPH, NAV2, YY1, CXCL2, AGER, NAA10,
RBMXL1, RASGRP2, HSPB9, SPMIP3, BAG3, B4GALT3, MTHFD2L, CRYGD, SSH2, TTLL6, STAG3L1, HAMP, CPN1, ZNF22, EIF2D, GLCCI1, CLTRN, ARID4B, EWSR1, WSB2, IL6ST, KDELR2, JOSD1, MX2, LOC642236,
PPTC7, CDK19, SNHG7, KDM2A, ZNF547, PPP1R15A, WASH7P, CTCFL, DEFB4A, ADAMTS6, NAXD, EFHB, HIVEP3, CEP20, NDUFB2-AS1, GPAT3, PCGF5, SCARF2, IDI2-AS1, VGLL3, SIX4, BCL7C, ZNF503, KCTD1, CDO1,
TNRC6C, SLU7, GTF2IRD2, KRTDAP, EVL, RPL30, POLE4, SGPL1, LOC389831, NPC1L1, MT1H, LOC100507140, UEVLD, BAALC, SACK1E, PCBP2, PRSS30P, HOXC9, NPR2, LINC02880, FUNDC2, IL18RAP, MZT1, LYAR, ANP32A,
WWC2-AS2, LOC100506548, SELPLG, ZBTB38, DNAH12, USP18, POU1F1, CD83, TENT4B, H2BC8, LRRC41, LYRM4, TENT5A, S100A7, SLC34A1, KLHL15, ZNF23, CSAG2, ST8SIA5, ALB, MUCL3, CFAP206, FGF7P3, HOMER2, ZNF738,
POTEM, FLJ13224, NDUFS7, SLC25A23, C9, NR1D1, MCUB, NPR3, MLLT11, STK25, AVIL, SEC62, LAMP3, POPDC2, TWF1, FST, MAP3K8, CPEB4, AP3S1, LOC730183, DNAJA4, PPM1K, CAMTA1, RIOK3, LOC100631377

Decreased expression (300):
ZNF639, TMEM242, RTN4IP1, ZGPAT, HEMK2, PLPP6, INPP5E, AIMP2, BAIAP2L2, DYNC1H1, KCTD12, LOC100133130, FNDC3B, MON2, SERBP1, PSMG1, WDR7, TANC2, PI4KB, ZNF512B, LARS1, ZNF484, DTX4, OSGEP, CSRNP3,
ARHGAP18, KDM5A, SETDB1, ZNF280D, CLASP2, GIT2, CHPF2, ISCA2, MORC2, BZW2, PDE4D, ZNF79, FOXA2, CSTF2T, MYO9A, CCDC40, PDE4A, SLC10A7, RABGGTB, RNASE1, ZNF35, MAP7D1, VIPAS39, CHTOP, UNK,
BTBD8, ZFP62, SPATA6L, ALS2, FLJ21408, RAB43, DHX36, MTR, SEC31B, BTN3A2, THOP1, CTDSP2, DEDD2, DBN1, OCRL, AREG, TBC1D9B, TANC1, ORAI3, F11R, SLC19A3, DOCK4, UBP1, ZXDA, PRKAB2,
MACC1, METRNL, AFAP1, PSMC6, AGFG2, BTRC, VEZT, TUBB4B, ATP6V0E2-AS1, SLC10A4, WFS1, VPS26B, KATNBL1, GSR, DYNC1I2, BUD13, PML, FGFBP3, PPIP5K2, ECT2, NAA80, RABIF, ELMO2, PAFAH2, HYCC1,
SSTR1, FANCG, ZNF407, SNAPC4, NF1, PARP2, CLDN2, TIPARP, DENND3, ELMOD3, P2RY2, ZBTB3, TSFM, SLC2A1, VPS41, FZD8, CHST15, ASPM, MBP, BLTP1, DDX46, MTRR, DYRK2, ARHGEF10L, AUNIP,
EIF1AD, CCDC97, C3, PRMT2IP, LOC401052, OXGR1, EIF1, SPIN2B, DTNA, CDC6, MFAP2, TMEM132A, NDRG4, CYREN, SH3PXD2B, PLXNA1, BMF, MED22, NHLRC2, YJU2, ECE2, GAS5-AS1, COA3, RELCH, SLC60A1,
RASSF4, KLHL9, MBD6, PTPN3, NUP205, THAP9, PLEKHM1, TTC23, POLR3H, CDK6, FA2H, HNF4G, ACP3, ZFYVE1, TMEM139, SMNDC1, SNAP47, CIT, SIK2, ATIC, ZC2HC1C, SOCS2, CTH, RNF185, KRT19,
PAFAH1B1, EFHC1, GLOD4, TEPSIN, ABTB3, SMYD4, MED16, PARP1, ADGRG1, RTL6, HILPDA, THOC5, DISC1, ATXN7L1, ZNF70, PIK3CD, CASP10, ITPKB, TNS3, SUPT7L, TAOK3, ZNF214, RNF114, RNF168, AFF1,
FRAT2, NPHP4, TJP1, DDIT4L, GLRX2, MTOR, THSD7A, CLCN6, NTSR1, EPOR, DHX35, KLF3, ST3GAL5, PWP1, ACOX3, ESYT1, BACH1, CSTF1, KAZN, CENPA, SEC22A, C1orf35, RTKN2, MLPH, PRORSD1P,
KDM3B, IL37, TIMM8A, CDK9, RAB11FIP4, GTF3C1, SIRT3, HMBOX1, HAUS3, LGALS8, CCDC9B, HNF1B, ELF3, CRYBG3, STRADA, L3MBTL2, NPFFR2, ACTN1, HS3ST5, LOC401317, MID1, PTCD3, TSEN34, ZNF641, EMG1,
RBBP9, RFLNA, TBCD, L3MBTL3, ZKSCAN3, RDX, CNOT7, B3GNT3, RCCD1, FGFR2, ANAPC10, IDI1, EPHB2, HMMR, LOC388242, RELL1, SCYL1, SYTL3, GJB2, TRIM7, DOCK10, UBE3D, DNAJC14, DIDO1, MAP4,
C16orf46, GTF2IRD1, GFI1, MAPRE1, TRAF5, CLEC4E, BORCS5, NUP98, PSMD6, SNX21, ELF4, MKI67, PPP2R3A, DNAJB12, DVL1, ZNF628, CMTM7, PEX5L, PRC1, TBC1D3F, ATXN2, EFTUD2, USP54, FOXD2, PHF3

Study: GSE43203
Link: http://www.ncbi.nlm.nih.gov/geo/query/acc.cgi?acc=GSE43203
